LJP007 MCF7 24H-cabozantinib-10
Homo sapiens, Enrichr library LINCS L1000 Chem Pert

Set type: genes differentially expressed after treatment with a drug or compound
Resource: https://clue.io/

Up-regulated or higher (95):
- CRISP3 (cysteine rich secretory protein 3)
- GRN (granulin precursor)
- H2AC25 (H2A clustered histone 25)
- S100A14 (S100 calcium binding protein A14)
- CD9 (CD9 molecule)
- RRAD (RRAD, Ras related glycolysis inhibitor and calcium channel regulator)
- TACSTD2 (tumor associated calcium signal transducer 2)
- SCPEP1 (serine carboxypeptidase 1)
- SLC44A4 (solute carrier family 44 member 4)
- CD24 (CD24 molecule)
- LOC100505650
- RARRES1 (retinoic acid receptor responder 1)
- CST1 (cystatin SN)
- NEAT1 (nuclear paraspeckle assembly transcript 1)
- CYFIP2 (cytoplasmic FMR1 interacting protein 2)
- ERBB2 (erb-b2 receptor tyrosine kinase 2)
- TRIM22 (tripartite motif containing 22)
- CD59 (CD59 molecule (CD59 blood group))
- TBX3 (T-box transcription factor 3)
- LAMP2 (lysosome associated membrane protein 2)
- ZMYM2 (zinc finger MYM-type containing 2)
- PAWR (pro-apoptotic WT1 regulator)
- KLF4 (KLF transcription factor 4)
- TFAP2B (transcription factor AP-2 beta)
- PIP (prolactin induced protein)
- SLC6A8 (solute carrier family 6 member 8)
- PDZK1IP1 (PDZK1 interacting protein 1)
- MSMO1 (methylsterol monooxygenase 1)
- ARG2 (arginase 2)
- SLC38A1 (solute carrier family 38 member 1)
- MIR22HG (MIR22 host gene)
- MXI1 (MAX interactor 1, dimerization protein)
- NEBL (nebulette)
- ST6GALNAC2 (ST6 N-acetylgalactosaminide alpha-2,6-sialyltransferase 2)
- TNFRSF10B (TNF receptor superfamily member 10b)
- RND3 (Rho family GTPase 3)
- SPINK2 (serine peptidase inhibitor Kazal type 2)
- TNNT1 (troponin T1, slow skeletal type)
- HSPA2 (heat shock protein family A (Hsp70) member 2)
- F2RL1 (F2R like trypsin receptor 1)
- DHCR24 (24-dehydrocholesterol reductase)
- ANXA3 (annexin A3)
- BASP1 (brain abundant membrane attached signal protein 1)
- MFAP5 (microfibril associated protein 5)
- JAG1 (jagged canonical Notch ligand 1)
- NEDD9 (neural precursor cell expressed, developmentally down-regulated 9)
- FADS1 (fatty acid desaturase 1)
- FOXO4 (forkhead box O4)
- DDIT4 (DNA damage inducible transcript 4)
- DIPK1A (divergent protein kinase domain 1A)
- INPP5F (inositol polyphosphate-5-phosphatase F)
- CDK5RAP3 (CDK5 regulatory subunit associated protein 3)
- PRUNE2 (prune homolog 2 with BCH domain)
- CD36 (CD36 molecule (CD36 blood group))
- APOD (apolipoprotein D)
- IDS (iduronate 2-sulfatase)
- TXNIP (thioredoxin interacting protein)
- TSC22D3 (TSC22 domain family member 3)
- KRT19 (keratin 19)
- BCL6 (BCL6 transcription repressor)
- KCNMA1 (potassium calcium-activated channel subfamily M alpha 1)
- SMPDL3A (sphingomyelin phosphodiesterase acid like 3A)
- LDLR (low density lipoprotein receptor)
- AMDHD2 (amidohydrolase domain containing 2)
- SLC1A1 (solute carrier family 1 member 1)
- PHLDA2 (pleckstrin homology like domain family A member 2)
- F13A1 (coagulation factor XIII A chain)
- MMP7 (matrix metallopeptidase 7)
- CYP4B1 (cytochrome P450 family 4 subfamily B member 1)
- LPIN1 (lipin 1)
- GDF15 (growth differentiation factor 15)
- GALNT7 (polypeptide N-acetylgalactosaminyltransferase 7)
- AGR2 (anterior gradient 2, protein disulphide isomerase family member)
- YPEL5 (yippee like 5)
- MID1 (midline 1)
- DDB2 (damage specific DNA binding protein 2)
- LXN (latexin)
- TBC1D9 (TBC1 domain family member 9)
- WIPI1 (WD repeat domain, phosphoinositide interacting 1)
- PALLD (palladin, cytoskeletal associated protein)
- FXYD3 (FXYD domain containing ion transport regulator 3)
- ALDOA (aldolase, fructose-bisphosphate A)
- MICAL1 (microtubule associated monooxygenase, calponin and LIM domain containing 1)
- HMGCS1 (3-hydroxy-3-methylglutaryl-CoA synthase 1)
- ACKR3 (atypical chemokine receptor 3)
- HES1 (hes family bHLH transcription factor 1)
- RPS4Y1 (ribosomal protein S4 Y-linked 1)
- INSIG1 (insulin induced gene 1)
- SCD (stearoyl-CoA desaturase)
- PXDN (peroxidasin)
- CDKN1A (cyclin dependent kinase inhibitor 1A)
- KRT7 (keratin 7)
- SQSTM1 (sequestosome 1)
- CCNG2 (cyclin G2)
- SPINT2 (serine peptidase inhibitor, Kunitz type 2)

Down-regulated or lower (49):
- A2M (alpha-2-macroglobulin)
- AGT (angiotensinogen)
- AUTS2 (activator of transcription and developmental regulator AUTS2)
- CA2 (carbonic anhydrase 2)
- CCDC86 (coiled-coil domain containing 86)
- CCND2 (cyclin D2)
- CDK1 (cyclin dependent kinase 1)
- COL1A2 (collagen type I alpha 2 chain)
- CX3CR1 (C-X3-C motif chemokine receptor 1)
- CYCS (cytochrome c, somatic)
- DHRS3 (dehydrogenase/reductase 3)
- DLK1 (delta like non-canonical Notch ligand 1)
- DOK5 (docking protein 5)
- DPH2 (diphthamide biosynthesis 2)
- EPHA3 (EPH receptor A3)
- FCER1A (Fc epsilon receptor Ia)
- FOXD1 (forkhead box D1)
- GIMAP4 (GTPase, IMAP family member 4)
- GPM6B (glycoprotein M6B)
- GRWD1 (glutamate rich WD repeat containing 1)
- GTF2A2 (general transcription factor IIA subunit 2)
- HEY1 (hes related family bHLH transcription factor with YRPW motif 1)
- HOXC10 (homeobox C10)
- IGFBP5 (insulin like growth factor binding protein 5)
- ITM2A (integral membrane protein 2A)
- KIF14 (kinesin family member 14)
- LPAR6 (lysophosphatidic acid receptor 6)
- LTBP1 (latent transforming growth factor beta binding protein 1)
- MRTO4 (MRT4 homolog, ribosome maturation factor)
- NFE2L2 (NFE2 like bZIP transcription factor 2)
- NIBAN1 (niban apoptosis regulator 1)
- NREP (neuronal regeneration related protein)
- OIP5 (Opa interacting protein 5)
- PDLIM1 (PDZ and LIM domain 1)
- PIN1 (peptidylprolyl cis/trans isomerase, NIMA-interacting 1)
- PLK1 (polo like kinase 1)
- PLS3 (plastin 3)
- PSRC1 (proline and serine rich coiled-coil 1)
- PXMP2 (peroxisomal membrane protein 2)
- RCAN2 (regulator of calcineurin 2)
- S100A8 (S100 calcium binding protein A8)
- SELENOW (selenoprotein W)
- SLC7A5 (solute carrier family 7 member 5)
- SPINK1 (serine peptidase inhibitor Kazal type 1)
- SRSF7 (serine and arginine rich splicing factor 7)
- TMPO (thymopoietin)
- TXNDC9 (thioredoxin domain containing 9)
- USP1 (ubiquitin specific peptidase 1)
- ZIC1 (Zic family zinc finger 1)
